PPID
Homo sapiens, Harmonizome dataset LINCS L1000 CMAP CRISPR Knockout Consensus Signatures

peptidylprolyl isomerase D. The protein encoded by this gene is a member of the peptidyl-prolyl cis-trans isomerase (PPIase) family. PPIases catalyze the cis-trans isomerization of proline imidic peptide bonds in oligopeptides and accelerate the folding of proteins. This protein has been shown to possess PPIase activity and, similar to other family members, can bind to the immunosuppressant cyclosporin A. [provided by RefSeq, Jul 2008] (NCBI Entrez Gene Database, 5481)

Link: https://ncbi.nlm.nih.gov/gene/5481
Set type: gene perturbation
Association: gene-gene associations by differential expression of gene A following perturbation of gene B
Measurement: gene expression by L1000 assay

Increased expression (250):
OLFM1, CXCL9, FGFR3, NFKBIE, ANOS1, HS2ST1, LIMCH1, GNAS, PCNA, NPTXR, TFRC, KRT7, RPS4Y1, WT1, CNPY3, NTS, ARNT2, RTN2, L1CAM, GRB7, AQP3, ORC1, SUB1, NEFH, CHGB,
OLR1, KRT8, NQO2, ADGRG2, CPE, IDO1, TBX2, TESC, SRC, SNAP25, ITM2A, CHST1, SLC39A8, SGCG, MAP7, TGM2, HNRNPA3, KCNK3, COL7A1, FRS2, ENOPH1, NPEPL1, OBSL1, HNMT, GUCY2C,
SPEN, SLCO3A1, TMPO, IGF2BP3, DAXX, CAND1, HCRT, MARCKSL1, FKBP4, HACD1, GABRE, APOBEC3B, IKZF1, HNRNPH3, MBOAT7, CD40, PSCA, UNG, KYNU, RFC5, PHACTR2, FBXO21, PLK1, RET, KIF23,
DDX42, FUBP1, SERBP1, SEZ6L2, WFDC1, PTGES, SIK1, CCNF, EPCAM, HSPB8, PIR, PARPBP, RAB21, SLC38A1, PRKCB, MPHOSPH9, CD1E, TLE2, PRIM1, TENT5A, HSP90AB1, CCL5, FGFR2, NEFM, ST13,
KRR1, ADAM28, C7, CPS1, WIF1, CELSR1, FOXM1, MATK, HNRNPA2B1, TMED3, PIEZO1, KIF14, BCLAF1, LIN28A, SEPTIN7, LRP4, LRP5, NR2F1, VARS1, SLC29A1, DNMT3B, DDX3Y, TDG, NETO2, ENPP1,
PBX1, LDOC1, CCT2, DKC1, STEAP3, CDCA4, TCTA, IFRD2, KDM5D, SPOCK2, SRF, NUP107, DONSON, NME4, CEBPA, DPYSL3, CXCL11, LITAF, FAM13A, XPO7, MEN1, NFE2L3, DKFZP586I1420, CHAF1A, DNAJA3,
YEATS4, ELP1, SLC22A4, DNAJC12, GLS2, RCN2, MCM5, POGLUT2, ANTXR1, WASHC4, DAZAP1, EOGT, TAP1, HNRNPM, SLC2A4RG, PHIP, SRSF6, TFPI, TBK1, UBE2N, FXN, SLAMF7, LY6E, PGAP3, ACOT9,
TFAP2A, CXCL10, DGKZ, KIF11, TBC1D15, ADGRG6, ADARB1, NHS, TGFB1, FBXO11, SMC3, TRAPPC2, HNRNPD, LIFR, RRM2, RUNX3, SMC1A, NEMP1, CHN1, RANGAP1, MCM4, MSH2, ST3GAL1, GALNT14, KBTBD11,
TFDP1, PLN, ZNF512B, USP22, HPCAL1, SAE1, GINS1, C6orf62, LSR, PEG3, MDN1, SRM, ABCB6, LYZ, ALPL, CCT6A, FZD5, OIP5, FYB1, HNRNPA1, RPN2, SLC25A6, USP7, GYG2, THAP11,
STMN1, RPIA, KIF2C, GSS, TTLL12, PCDH1, SEMA3F, MMP10, SMARCC1, SYNE2, PTPRF, CHMP4A, MB, NUP153, FASN, VAMP1, SUMO3, EIF1AY, NUCKS1, TUSC3, MORC2, PFN1, PHKA2, FEN1, DEGS1

Decreased expression (250):
LTF, MT1E, IFI27, IGFBP2, LCN2, CFI, ADI1, GPM6B, VTCN1, MME, PI3, IFI6, MT1G, SERPINB2, FIS1, NAMPT, S100A9, MT1X, CA12, AKAP12, SPRR1B, SERPINA3, HLA-DRA, CTSK, IL13RA2,
KLK11, UCHL1, JAM3, MT1F, MX1, EMP1, SYNE3, IFITM2, ISG20, KRT5, ALDH1A3, CEACAM1, GULP1, DRC9, KLK10, MAOB, SFRP1, EGR3, ALDH1A1, STEAP1, SPRR1A, NT5E, SPRR2B, EGR1, LEF1,
SLC12A2, NRN1, ZBTB18, NDP, TFF3, MOXD1, CCN2, ECM1, ABCA8, S100A4, AOC1, RRAGD, GLRX, SFRP4, HERC6, MYB, CD9, F2RL1, KRT6A, DSP, ZNHIT1, BIN1, IGFBP6, TPD52L1, PGGHG,
ITGAM, CD59, IFI30, HLA-DRB1, GEM, ISLR, IFIH1, PPIC, SIRT3, S100A7, IL1RN, S100A11, LY96, POLR2J, FRMD4B, ANK2, SLC67A1, CRYAB, DLD, MT1HL1, MT1H, KRT14, COG5, CDKN1A, ARID4A,
IFIT1, MYOF, RBKS, TMSB15A, AKR1C3, IQGAP2, PRSS3, IFITM3, FOXG1, CDO1, GAS7, BTG2, OAS2, SLC4A4, SERPINE2, AZGP1, LRRC17, F13A1, ISG15, LGALS4, SAT1, MFAP2, S100A8, ZNF423, SPON1,
IFITM1, BDH2, HPGD, APOLD1, CRABP2, EPHX1, KLF5, RNASE1, PLTP, SERPINA5, FBLN5, ECI2, HMGCS2, PRAME, MCL1, VNN1, AQP9, OLFM4, IRF7, FGFBP1, ABLIM1, KLK5, MDK, VPREB3, ASRGL1,
AKR1B10, CDC42EP3, MEOX2, PLA2G2A, GSTA4, COX7A1, ADAMTS1, SCGB2A1, CKS2, GSTP1, RCBTB2, ABAT, RIPOR2, HMOX1, AEBP1, PCK1, PRKAR2B, DCN, POLR2D, PMAIP1, ALDH3A2, RETREG1, SERPINB1, CCN3, COG2,
CLCA1, MGP, DDIT3, ZNF277, CCNG2, KLF10, MSRB2, CEBPG, PDLIM4, TAX1BP3, ABCB1, UBE2L6, SAMD9, TFPI2, STX8, H2AC25, COL6A1, SC5D, PDGFRA, STC2, BATF3, IGFBP5, ARPC1A, RELB, GABRP,
SLC7A7, CX3CR1, IL1R2, ITGBL1, TP53I3, KIFAP3, MT1M, SRPK2, LPAR1, SLC1A1, ATP6V0D1, STK10, FHL1, XIC, LRRN3, ATP6V1F, SCGB1D2, EYA1, IRF6, MIR22HG, DNAJB6, MSX1, PMPCB, ATF3, COLEC12,
RHOB, IPO13, KRT6B, EYA2, SPTSSA, KLK12, CHI3L1, IFI44, GPNMB, CYP2C9, CHODL, SPP1, WLS, SCN3A, ADH5, FBN2, ALDH2, TMEM176A, CD14, WASL, TMEM140, SH3BGR, DNAJB9, NME5, CLMN
